Gene list: KIF20B
Organism: Homo sapiens
Source: Harmonizome dataset CM4AI KOLF21J CRISPRi Gene Perturbation Atlas
Set type: gene perturbation
Association: gene-gene perturbation associations by differential expression of gene A following perturbation of gene B
Measurement: gene expression by RNA-seq
kinesin family member 20B.  (NCBI Entrez Gene Database, 9585)

Increased expression (228):
UCP3, GADL1, SPATA20, TDRD7, FSCN3, GMFG, SLC3A1, SPATA25, TMEM217, ARRDC2, HTR3E, MID2, MYCT1, CSTL1, KCNJ1, SDR16C5, SLC16A8, LRG1, ASB12, NFAM1, AKR1C1, KCNMB1, PCP4L1, PHYHIPL, CYP2C8,
NMUR1, PRDM8, RAMP1, APOBEC3G, RNASE9, VENTX, PRSS21, WFDC11, LMNTD2, TMC8, RSPH1, MYEOV, ACSL6, SPINK13, GNRHR, LRRC63, MUC20, STOML1, HYPK, MYO1A, ALDH1A2, GDF3, ZNF575, C6orf118, ACTL8,
DDX47, SLC12A3, ERAS, LOX, GJA4, HRH4, PIWIL4, CFAP45, PCDHA3, OR1F1, CCDC92, TACSTD2, HCN2, CATSPER4, COL6A3, PI4K2A, AKR1D1, KLRF1, TMIE, RNF17, TACR2, NOXA1, EPPIN, HES3, TNKS,
TM4SF20, NOD2, IQCC, CLEC19A, SGPP2, GLUD2, NCMAP, CABP4, DDTL, ZACN, MYO7A, BTN3A3, CARD16, OR10AG1, MS4A4A, DUXB, PLIN4, GJB3, MAMDC4, TNNI3K, SLC6A12, MYL11, C2CD4B, LMOD2, ZNF140,
COL17A1, KLK14, KLK5, OAZ3, WFDC8, PRM1, RSPH10B2, KLHL6, GRK1, BTNL2, HHATL, SMIM24, DNAJC16, TIGD2, KLHL41, PRR35, CCDC187, MXRA5, OPTC, CASQ1, ALOX12B, FBXO15, IFT70A, IFT88, LIF,
FCER1G, GOLGA8H, ERVV-1, NAT1, NKX6-2, TF, AMN, CFAP97D1, IP6K3, SOSTDC1, ZNF497, EFCC1, CIMAP1D, SLC25A30, CCDC178, RDH16, TTC36, AHNAK2, CIB4, CLDN16, SLC8A3, SLC5A5, F13A1, POTEJ, SLC30A10,
FRMPD1, TGM1, SLC2A7, PRG2, LKAAEAR1, APOA1, CLEC2B, POPDC2, LTB4R, STOML3, FLNC, MMP19, ZNF214, EPO, MAEL, FBXO39, CABP1, APOF, C22orf15, PCDHGB7, RAG1, AKR1B15, AMIGO2, CSTA, EFCAB3,
TMOD1, HPSE, AVPR1B, TECRL, ANGEL2, FOSB, TSPAN10, PLA2G4A, GBA3, LMO4, SLC39A7, ALYREF, PIGA, SWT1, EIF4EBP3, ZNF532, BRCA2, IL12RB2, CLTB, OS9, DFFB, STRBP, PTMS, THEM4, CAPN13,
AASDH, ECD, MRPL30, PMF1, PER3, RNASEH2C, TUBA1C, MBTPS2, CAMKV, RPL41, ATPAF1, FSAF1, PFAS, SYT7, SYNE1, ZNF347, AQP11, MRPS24, TMTC4, MAP2K3, RPL22, RAB11FIP1, TIMM9, HIF1A, GRN,
ST3GAL1, ZNF280D, SOX5

Decreased expression (139):
KAT2B, ZC3H10, PRLR, GPR82, TCTN2, LENG9, STK38L, MED17, ZNF48, RBFOX3, PIANP, EIF5A2, IL10RB, MXD3, PUM2, SH2D3C, NPR2, LSS, CENPQ, CTNNB1, TRIM46, CCDC180, PTDSS1, CFAP43, RAD54B,
NFYC, TMEM17, KIAA0040, DNAAF4, LTBP3, CCNP, VPS39, FAM221A, LEPROT, PLP1, PCCA, APEX2, ARMC3, RRM2, PRKD3, FUT4, CDK11A, USP40, CTC1, SLC35A2, PCYOX1L, IRAK2, MGAT5, E4F1, GLYCTK,
SNX22, LRFN5, OR56A1, HCN4, CARD14, QRFPR, ZNF773, HPCAL4, PGLYRP1, TLR3, CCK, JAG2, SERPINF2, CR1, GSG1, SLC5A4, GABBR2, ASAH2B, TMEM253, ZNF547, TDRD12, CCDC170, ACP3, MROH7, WHRN,
S100A10, MUC4, CHRNA3, KIFC2, SPHKAP, CLEC4A, SLC22A2, IFI35, IL6ST-DT, KCTD19, UCMA, PHYHIP, TRMT2A, PRNP, AJAP1, SIPA1L3, LAMP5, SPTBN5, INSC, PALM3, CALCRL, BCL6B, TMEM45B, FKBP2, PIK3IP1,
CST6, COL27A1, ZFAND2B, PDGFRA, ZNF322, KIF20B, CEP164, HROB, CYP27A1, GARNL3, HS3ST5, RPAP3, FMR1, ZNF557, ATP1B2, ADARB2, NEDD1, SORD, KNOP1, RAB9A, SPMIP5, SPIN3, GNAZ, MEX3B, PCDHGA5,
USF1, F11, ZFP91, SYNDIG1L, SCD5, C2orf92, MYB, ENKUR, SLC25A15, ROBO1, CELSR1, ETV4, AKR7A2, AIMP2
